# acetylsalicylic acid-6164

Organism: Homo sapiens
Source: Harmonizome dataset CMAP Signatures of Differentially Expressed Genes for Small Molecules
Set type: small molecule perturbation
Association: gene-small molecule associations by differential expression of gene following small molecule perturbation
Measurement: gene expression by microarray

Increased expression (98):
- PLEKHS1 (pleckstrin homology domain containing S1)
- ITPR2 (inositol 1,4,5-trisphosphate receptor type 2)
- APOD (apolipoprotein D)
- MEAK7 (MTOR associated protein MEAK7)
- IRF4 (interferon regulatory factor 4)
- BTN2A2 (butyrophilin subfamily 2 member A2)
- LAMB4 (laminin subunit beta 4)
- NR6A1 (nuclear receptor subfamily 6 group A member 1)
- KLF5 (KLF transcription factor 5)
- FBN1 (fibrillin 1)
- C10orf95 (chromosome 10 open reading frame 95)
- PSG9 (pregnancy specific beta-1-glycoprotein 9)
- ARHGEF4 (Rho guanine nucleotide exchange factor 4)
- ACTN2 (actinin alpha 2)
- SH3BP1 (SH3 domain binding protein 1)
- KIF25-AS1 (KIF25 antisense RNA 1)
- COXFA4L2 (cytochrome c oxidase hypoxia associated subunit FA4L2)
- ADAM22 (ADAM metallopeptidase domain 22)
- P2RX5 (purinergic receptor P2X 5)
- PXN (paxillin)
- LOC79999
- KLRA1P (killer cell lectin like receptor A1, pseudogene)
- TLN2 (talin 2)
- GFAP (glial fibrillary acidic protein)
- NR4A2 (nuclear receptor subfamily 4 group A member 2)
- SCN4A (sodium voltage-gated channel alpha subunit 4)
- SNCG (synuclein gamma)
- IQSEC1 (IQ motif and Sec7 domain ArfGEF 1)
- CYP2W1 (cytochrome P450 family 2 subfamily W member 1)
- SIX3 (SIX homeobox 3)
- IL3RA (interleukin 3 receptor subunit alpha)
- TMEM53 (transmembrane protein 53)
- MYO6 (myosin VI)
- DSG2 (desmoglein 2)
- CLDN17 (claudin 17)
- NES (nestin)
- PCNX2 (pecanex 2)
- OPRL1 (opioid related nociceptin receptor 1)
- AGMAT (agmatinase (putative))
- NPFF (neuropeptide FF-amide peptide precursor)
- FGB (fibrinogen beta chain)
- SLC46A3 (solute carrier family 46 member 3)
- SYNDIG1 (synapse differentiation inducing 1)
- TRIM17 (tripartite motif containing 17)
- TRD (T cell receptor delta locus)
- CACNA1I (calcium voltage-gated channel subunit alpha1 I)
- PFKFB2 (6-phosphofructo-2-kinase/fructose-2,6-biphosphatase 2)
- MT3 (metallothionein 3)
- SHANK2 (SH3 and multiple ankyrin repeat domains 2)
- PTCRA (pre T cell antigen receptor alpha)
- NPEPL1 (aminopeptidase like 1)
- PKD1L1-AS1 (PKD1L1 antisense RNA 1)
- ATP13A2 (ATPase cation transporting 13A2)
- AIF1 (allograft inflammatory factor 1)
- SPOCK2 (SPARC (osteonectin), cwcv and kazal like domains proteoglycan 2)
- RGS12 (regulator of G protein signaling 12)
- MRC2 (mannose receptor C-type 2)
- GJA8 (gap junction protein alpha 8)
- TRPV5 (transient receptor potential cation channel subfamily V member 5)
- PLEKHF1 (pleckstrin homology and FYVE domain containing 1)
- RHAG (Rh associated glycoprotein)
- NXPH3 (neurexophilin 3)
- MIR9-1HG (MIR9-1 host gene)
- NCKAP1 (NCK associated protein 1)
- ADH1B (alcohol dehydrogenase 1B (class I), beta polypeptide)
- AQP7 (aquaporin 7)
- LTK (leukocyte receptor tyrosine kinase)
- CHRNB3 (cholinergic receptor nicotinic beta 3 subunit)
- FAM13A (family with sequence similarity 13 member A)
- OR2H2 (olfactory receptor family 2 subfamily H member 2)
- TP53I11 (tumor protein p53 inducible protein 11)
- MNMIP1 (manchette microtubule inner protein 1)
- NNAT (neuronatin)
- RDH5 (retinol dehydrogenase 5)
- PVR (PVR cell adhesion molecule)
- GLRA3 (glycine receptor alpha 3)
- RPL10 (ribosomal protein L10)
- CNKSR1 (connector enhancer of kinase suppressor of Ras 1)
- BICD1 (BICD cargo adaptor 1)
- ZBTB7A (zinc finger and BTB domain containing 7A)
- CLEC1A (C-type lectin domain family 1 member A)
- SELENBP1 (selenium binding protein 1)
- F7 (coagulation factor VII)
- PTGER3 (prostaglandin E receptor 3)
- SYNGR4 (synaptogyrin 4)
- NPTX2 (neuronal pentraxin 2)
- PPP2R5B (protein phosphatase 2 regulatory subunit B'beta)
- GAST (gastrin)
- PIP (prolactin induced protein)
- NMUR1 (neuromedin U receptor 1)
- TAL1 (TAL bHLH transcription factor 1, erythroid differentiation factor)
- MUC5AC (mucin 5AC, oligomeric mucus/gel-forming)
- TNNT2 (troponin T2, cardiac type)
- LRRC75B (leucine rich repeat containing 75B)
- DIP2C (DIP2 acetate--CoA ligase C (putative))
- DDO (D-aspartate oxidase)
- STAP1 (signal transducing adaptor family member 1)
- RAMP2 (receptor activity modifying protein 2)

Decreased expression (98):
- ACP3 (acid phosphatase 3)
- ADAM15 (ADAM metallopeptidase domain 15)
- AOPEP (aminopeptidase O (putative))
- ARMCX5 (armadillo repeat containing X-linked 5)
- ARSB (arylsulfatase B)
- ASAP1-IT1 (ASAP1 intronic transcript 1)
- ASGR2 (asialoglycoprotein receptor 2)
- ASH1L (ASH1 like histone lysine methyltransferase)
- BBS10 (Bardet-Biedl syndrome 10)
- BHLHE41 (basic helix-loop-helix family member e41)
- BTBD3 (BTB domain containing 3)
- CCDC106 (coiled-coil domain containing 106)
- CCL20 (C-C motif chemokine ligand 20)
- CDK6 (cyclin dependent kinase 6)
- CHM (CHM Rab escort protein)
- CHRNA10 (cholinergic receptor nicotinic alpha 10 subunit)
- CLSPN (claspin)
- CPPED1 (calcineurin like phosphoesterase domain containing 1)
- CSF1R (colony stimulating factor 1 receptor)
- CTSV (cathepsin V)
- DNAJB14 (DnaJ heat shock protein family (Hsp40) member B14)
- ECM1 (extracellular matrix protein 1)
- EEF2KMT (eukaryotic elongation factor 2 lysine methyltransferase)
- EIF2S3 (eukaryotic translation initiation factor 2 subunit gamma)
- ERAP2 (endoplasmic reticulum aminopeptidase 2)
- ERCC4 (ERCC excision repair 4, endonuclease catalytic subunit)
- ERN2 (endoplasmic reticulum to nucleus signaling 2)
- FAAP24 (FA core complex associated protein 24)
- FKBP14 (FKBP prolyl isomerase 14)
- FKBP5 (FKBP prolyl isomerase 5)
- GINS4 (GINS complex subunit 4)
- GNA13 (G protein subunit alpha 13)
- GPR22 (G protein-coupled receptor 22)
- GRWD1 (glutamate rich WD repeat containing 1)
- GSR (glutathione-disulfide reductase)
- GUSBP3 (GUSB pseudogene 3)
- H2BC10 (H2B clustered histone 10)
- HERC3 (HECT and RLD domain containing E3 ubiquitin protein ligase 3)
- HIRA (histone cell cycle regulator)
- HLA-DMA (major histocompatibility complex, class II, DM alpha)
- HLA-DPB1 (major histocompatibility complex, class II, DP beta 1)
- HPSE (heparanase)
- IFIT2 (interferon induced protein with tetratricopeptide repeats 2)
- IKZF5 (IKAROS family zinc finger 5)
- IL18 (interleukin 18)
- IREB2 (iron responsive element binding protein 2)
- KCTD20 (potassium channel tetramerization domain containing 20)
- LIG4 (DNA ligase 4)
- MBNL3 (muscleblind like splicing regulator 3)
- METTL16 (methyltransferase 16, RNA N6-adenosine)
- MSANTD2 (Myb/SANT DNA binding domain containing 2)
- MTMR12 (myotubularin related protein 12)
- MTNAP1 (mitochondrial nucleoid associated protein 1)
- MUL1 (mitochondrial E3 ubiquitin protein ligase 1)
- MXD3 (MAX dimerization protein 3)
- MYL5 (myosin light chain 5)
- NDE1 (nudE neurodevelopment protein 1)
- NRAS (NRAS proto-oncogene, GTPase)
- PAFAH1B2 (platelet activating factor acetylhydrolase 1b catalytic subunit 2)
- PDK1 (pyruvate dehydrogenase kinase 1)
- PDPR (pyruvate dehydrogenase phosphatase regulatory subunit)
- PGM3 (phosphoglucomutase 3)
- PHC1 (polyhomeotic homolog 1)
- PITX2 (paired like homeodomain 2)
- PPIEL (peptidylprolyl isomerase E like (pseudogene))
- PWAR5 (Prader Willi/Angelman region RNA 5)
- QPCT (glutaminyl-peptide cyclotransferase)
- R3HCC1L (R3H domain and coiled-coil containing 1 like)
- RAB23 (RAB23, member RAS oncogene family)
- RETN (resistin)
- RHBDF1 (rhomboid 5 homolog 1)
- RIN2 (Ras and Rab interactor 2)
- RNF170 (ring finger protein 170)
- RNF25 (ring finger protein 25)
- RPL23AP32 (ribosomal protein L23a pseudogene 32)
- SALL2 (spalt like transcription factor 2)
- SOX12 (SRY-box transcription factor 12)
- SUGP1 (SURP and G-patch domain containing 1)
- SUZ12P1 (SUZ12 pseudogene 1)
- SYNC (syncoilin, intermediate filament protein)
- TBL1XR1 (TBL1X/Y related 1)
- TCTN1 (tectonic family member 1)
- TEP1 (telomerase associated protein 1)
- TET3 (tet methylcytosine dioxygenase 3)
- TICAM1 (TIR domain containing adaptor molecule 1)
- TINF2 (TERF1 interacting nuclear factor 2)
- TLR8 (toll like receptor 8)
- TMEM115 (transmembrane protein 115)
- UNC119 (unc-119 lipid binding chaperone)
- UPK3A (uroplakin 3A)
- USB1 (U6 snRNA biogenesis phosphodiesterase 1)
- VN1R1 (vomeronasal 1 receptor 1)
- VPS8 (VPS8 subunit of CORVET complex)
- XAF1 (XIAP associated factor 1)
- ZDHHC11 (zDHHC palmitoyltransferase 11)
- ZFYVE16 (zinc finger FYVE-type containing 16)
- ZNF197 (zinc finger protein 197)
- ZNF652 (zinc finger protein 652)
